Organism: Homo sapiens
Source: Harmonizome dataset LINCS L1000 CMAP Signatures of Differentially Expressed Genes for Small Molecules
Set type: small molecule perturbation
Association: gene-small molecule associations by differential expression of gene following small molecule perturbation
Measurement: gene expression by L1000 assay

Increased expression (62):
- 1060P11.3
- ABLIM1 (actin binding LIM protein 1)
- AKR1C1 (aldo-keto reductase family 1 member C1)
- AKR1C2 (aldo-keto reductase family 1 member C2)
- AKR1C3 (aldo-keto reductase family 1 member C3)
- ANK3 (ankyrin 3)
- ANXA4 (annexin A4)
- BEX3 (brain expressed X-linked 3)
- BST2 (bone marrow stromal cell antigen 2)
- C14orf132 (chromosome 14 open reading frame 132)
- C1QA (complement C1q A chain)
- C1QB (complement C1q B chain)
- C4BPA (complement component 4 binding protein alpha)
- CA11 (carbonic anhydrase 11 (inactive))
- CAMK2N1 (calcium/calmodulin dependent protein kinase II inhibitor 1)
- CAST (calpastatin)
- CD14 (CD14 molecule)
- CD163 (CD163 molecule)
- CDKN2C (cyclin dependent kinase inhibitor 2C)
- CEBPD (CCAAT enhancer binding protein delta)
- CHI3L1 (chitinase 3 like 1)
- COL3A1 (collagen type III alpha 1 chain)
- CP (ceruloplasmin)
- CTSD (cathepsin D)
- DNM1 (dynamin 1)
- DPYD (dihydropyrimidine dehydrogenase)
- ECH1 (enoyl-CoA hydratase 1)
- ERBB3 (erb-b2 receptor tyrosine kinase 3)
- FCGBP (Fc gamma binding protein)
- FGFR2 (fibroblast growth factor receptor 2)
- FHL1 (four and a half LIM domains 1)
- GLUL (glutamate-ammonia ligase)
- GPNMB (glycoprotein nmb)
- GRN (granulin precursor)
- GSN (gelsolin)
- GSTT1 (glutathione S-transferase theta 1)
- H2AZ2 (H2A.Z variant histone 2)
- HNMT (histamine N-methyltransferase)
- HSD17B11 (hydroxysteroid 17-beta dehydrogenase 11)
- IFI6 (interferon alpha inducible protein 6)
- IFIT1 (interferon induced protein with tetratricopeptide repeats 1)
- IRF9 (interferon regulatory factor 9)
- KYNU (kynureninase)
- LACTB2 (lactamase beta 2)
- LIMCH1 (LIM and calponin homology domains 1)
- MAOA (monoamine oxidase A)
- MAOB (monoamine oxidase B)
- MDK (midkine)
- MEIS2 (Meis homeobox 2)
- MFAP2 (microfibril associated protein 2)
- MTSS1 (MTSS I-BAR domain containing 1)
- NNMT (nicotinamide N-methyltransferase)
- NUPR1 (nuclear protein 1, transcriptional regulator)
- PBX1 (PBX homeobox 1)
- PRKCQ (protein kinase C theta)
- PRTN3 (proteinase 3)
- SERPINF1 (serpin family F member 1)
- SNN (stannin)
- TCEA2 (transcription elongation factor A2)
- TMSB15A (thymosin beta 15A)
- TNFSF10 (TNF superfamily member 10)
- TNNT1 (troponin T1, slow skeletal type)

Decreased expression (78):
ETS1, EDN1, PHLDA2, IDI1, MSMO1, DLC1, MAPK13, STK26, TGFA, NAA15, MOK, HBEGF, STK10, ELOVL1, ITGB1BP1, TFRC, BDNF, LDLR, UGCG, IER3, EIF5A, PPBP, BCAR3, DUSP5, FDFT1,
CALML5, CCND1, ALDH1A3, TM4SF1, PWP1, GLIPR1, FOSL1, FADS2, DDX21, G0S2, TNFRSF12A, ITGB3, SLC7A5, DKK1, TUBB2A, DUSP1, HMGCS1, ABCE1, BNIP3, TSPAN5, INSIG1, TBC1D4, UAP1, RRAS2, HMGCS2,
PDGFA, PYCR1, NRG1, DHCR7, AZGP1, FKBP14, PLAT, SERPINB2, CLDN8, DLX2, ADM, AMD1, PFKP, SERPINE1, CORO1C, STK17A, EGF, RRS1, AK4, SMURF2, MYC, PLOD2, IGFBP3, ERAP2, INHBA,
GADD45A, PHLDA1, GRPEL1

Gene list: BRD-U60236422_WH-4-025_HA1E_24_h_1.11_um
